# RAB8B

Organism: Homo sapiens
Source: Enrichr library LINCS L1000 CRISPR KO Consensus Sigs
Set type: genes differentially expressed after knockdown, knockout, mutation or overexpression of the named gene
Resource: https://maayanlab.cloud/sigcom-lincs/#/Download

Up-regulated or higher (247):
CLIC3, WIF1, HACD1, HAL, PAK1, JADE2, KLK10, CXCL12, TARP, HSPA2, FXYD3, LAPTM4B, ATP6V1B2, ALDH1A2, SLC2A1, ZDHHC7, IFITM1, ATP8A1, PLCL1, NKG7, RNF187, PHB2, DMTN, LGALS3, HSPA8,
SFRP1, ACP5, ALOX5AP, ENPP2, TJP2, MAL, AOC1, PRPF4, CAPNS1, SPINT2, ANXA6, ADO, EPHB2, DOCK10, AKT3, BCL2A1, EPB42, LAMP1, TFF3, CPOX, FIS1, GNAQ, ALDH3B1, XK, FGFR3,
SLC17A6, LAT2, ELOVL1, MLF2, KBTBD11, PIK3CG, MAP9, FKBP10, GATAD2A, VNN2, PDLIM2, PFN1, SPTA1, LGALS1, FOLR1, TOMM20, ATP6V1D, ALAD, COG7, VLDLR, IMPDH2, ARG1, CAPG, GPR65, LCK,
HBD, SLC4A1, TRIP6, ALCAM, ACTN4, GREB1, HMGCS1, PDZK1IP1, ZNF146, P3H2, ZNF586, ITGAM, S100A12, ARPC1A, LGALS3BP, MYCL, TBC1D4, PPM1H, ABCC4, GABARAPL1, SLC7A5, COL4A5, PUF60, SELL, TACSTD2,
OTULINL, RUNX3, DLK1, NEFH, TAL1, POMZP3, ASCL1, IRF9, TNS1, CARM1, CLDN3, EIF1AY, RELB, SF3B3, LITAF, GALC, PLAGL1, MYBPC1, IKZF1, PRMT1, RASSF2, RPS4Y1, MAN1C1, PNMA8A, CD247,
CHMP2A, FAXDC2, IL2RB, SLC67A1, CXCR2, ALDH6A1, TRIP10, KCNJ2, SEMA4D, NEBL, FKBP9, SLAMF1, USP12, KAT2B, CST7, TMEM255A, S100A6, CCR7, AKAP8, CRABP1, CLC, KAT7, SH3YL1, ANXA3, BIN1,
PIP5K1B, MMP8, PTCH1, SNCA, ZNF274, SNX11, BEX3, MNDA, FCGR3B, RPL36, SSBP2, SIRT3, XCL1, CDC20, IFI44L, XPO7, SPOCK2, TFF1, NES, HNRNPUL1, UBE2S, ALAS2, GYPA, TLE4, SLC25A37,
IGFBP2, CXCL13, KL, TMCC2, LRIG1, OXTR, RNF167, ANK2, KAZN, ACE2, GAPDH, TAOK3, MINK1, KRT1, AUTS2, KLK11, JUND, IGFBP4, SORL1, MS4A3, SUCLG2, FABP7, TARBP1, STC2, JARID2,
RAB3B, TFCP2, ID4, CREB3L1, MLPH, KLK6, COPS7A, S100A11, PFKL, KLK13, FNBP1, RCN1, FCN1, PRKCA, GPM6B, RBM47, CX3CR1, TRIM58, TCTA, SORD, COLEC11, PACSIN2, GATM, TGM2, CRISP3,
GPR18, CDH1, NFATC3, STAT3, IER2, FBXO11, CLIP2, PKP4, RHOF, PIK3CD, PIP4K2A, JPT2, GSTP1, QPCT, AMMECR1, PADI2, LCN2, LGR5, SMARCA1, AHSP, IFIT1, CAPN3

Down-regulated or lower (245):
SPARCL1 SERPING1 C3 APOH PAX6 CALD1 CILP CPB1 EFNA1 ST6GAL1 DCPH1 MBD2 CASP2 TM4SF1 PSD3 CRIP1 ANKRD12 TDO2 CXADR ALOX5 GBP2 AGPAT5 CFH PCK1 AKR1C3
ADH1B LRRC15 NFATC1 CLEC2B FAP RNF115 RAMP1 TSPAN12 S100A2 CLDN1 ASPN TMT1A PLTP PLEKHM1 TMEM50B APOC1 GTF2B NNMT CXCL9 CTSK ARHGAP29 MRPL18 NUPR1 CCN1 COL15A1
IFRD2 CIAO3 CST1 PLIN2 TM4SF4 PAN2 ASPH CIDEC RBP4 SREBF1 FDX1 TMEM126B MFAP5 TFPI SELENOF TWIST1 SPP1 TBC1D9 MMD TMED5 LACTB2 SLC30A1 PMP22 SRSF10 ARNT2
GPNMB MMP1 PLN SPINK1 LOX WDR19 KRAS SFRP4 CCN2 RARRES1 GSTM3 HNRNPL TXNL1 SLC26A2 THBS1 LHFPL2 CYTL1 KRT5 ZNF423 TMEM158 ZEB1 HSPA13 COL10A1 ANGPTL2 KDSR
ADIPOQ TMEM45A PLIN1 PPP1R3C CLEC3B RARRES2 GJA1 FBLN1 APOB ACSL5 HEBP2 COMP ID1 ACKR3 ID3 MGP RPF1 SLC38A2 CD55 GREM1 ZFPM2 TXNDC9 PSCA F2RL1 HS2ST1
ECM1 CD163 CCL2 CA12 LUM WDR7 VPS13C GRK5 SAP30 ABHD3 BTG3 FZD6 TAF9 TTR VAMP5 AKR1C1 F13A1 GGCX MXRA5 ADIRF LPL SDC2 TRAM1 POSTN MSR1
COL3A1 SNRPG JCAD MECOM COL6A2 PRKACB LYZ LAMA4 TMSB15A AEBP1 GLUL SERPINF1 REEP1 SCRG1 TMEM47 SEMA3F WASF1 FN1 ZNF395 MNAT1 ENY2 GAS1 ECM2 MT1M SNAI2
ENPP1 RGCC CDCP1 KLF9 SULF1 ABCD3 SERPINB5 TAGLN DUSP1 PCP4 PLA2G2A INHBA CAV1 GCHFR PFKFB3 PDLIM3 INSIG2 ADM VSIG4 MYO1B TSPAN13 FILIP1L EIF5A CP TCF4
BCHE TMEM70 FADS3 PPARG ROCK1 SORBS1 KHDRBS3 ATF3 FKBP5 SOD2 UBE2B CPE PERP FABP4 THBS2 RNF128 CHEK2 CD52 TCIM SLC38A1 HOXD1 MMP11 TIMP3 MAP7 IL1R1
BGN EMP1 HSD17B2 IGFBP1 COL11A1 TPD52L1 ALG5 DHRS2 MMP10 PLPPR4 TXNDC15 LIMS1 G0S2 ELK3 IRS1 DCN AKR1C2 WTAP CEMIP PDE10A
